Organism: Mus musculus
Source: Enrichr library TF-LOF Expression from GEO (part 2 of 2)
Set type: genes differentially expressed after knockdown, knockout, mutation or overexpression of the named gene
Resource: http://www.ncbi.nlm.nih.gov/geo/

Up-regulated or higher, continued:
Hsp90ab1, Pigp, Oplah, Smc2, Scamp4, Pex16, Flnc, Slc1a4, Txnrd2, Dock1, Ovgp1, Erbb2, Ddx5, Slc25a35, Cd38, Lhb, Tcirg1, Tef, Dap, H2-Ab1, Pcmtd2, Kat2b, Stat6, Mtch2, Rps19-ps3,
C1qbp, Vash2, Ptms, Atp5mf, BC020535, Slc15a4, C77027, Dkk2, Med12, Kpna1, Gm17066, Gas1, Ercc8, Parn, F13a1, Eftud2, P2ry2, Styx, Hk2, Ilkap, Ensa, Ugcg, Coq10a, Uqcc1, Dnajc10,
Xpot, Hnrnpdl, Mapre1, Deptor, Zg16, Adcy9, Cpsf3, Ccne2, Timm29, Copg2, Fgd4, Rpl35a, Tspan17, Gcsh, Myh11, Myl3, Stmn2, Capn6, Meis1, Eny2, Ubc, Trio, Uba5, Igk, Ndufb6,
Lpcat1, Itsn2, Scoc, Gak, Cdc73, Dcaf15, Haus1, Vasp, Nrcam, Fam234b, Homer3, Ddr1, Gm19980, Barx2, Gnai2, Ndufa11, Hax1, Fbln7, Kri1, Sulf2, Cdadc1, Pck2, Rrm1, S100a10, Pygb,
Clcn3, Nectin4, H4c8, Speg, Atg14, Smad1, Crbn, Eri2, R3hcc1, Mrpl49, Man1b1, Mia2, Psmc1, Zeb2, Txn1, Hnrnph1, Ntmt1, Tspan31, Cldn5, Klhl24, Gys1, Nckap1l, Ppp3cc, Ppp2r1a, H2az2,
Pafah1b2, Ipo4, Calu, Nfix, Sod1, Ndufb2, Clcn5, Bpgm, Sox4, Acvr2a, Chd6, Dep1, Spred2, Hnrnpa3, Srp14, C1ql3, Ttc19, Fgf12, Cyba, Rnf11, Rps28, Notch2, Gm9981, Ebna1bp2, Ptgr3,
Uxs1, Tgm1, Metap2, Stat1, Cdh22, Rap1gds1, Pycr1, Ndufs6, Cox8b, Gm6788, Zdhhc12, Narf, Cnn3, Pm20d1, Zbtb2, Fam76a, AU020206, Ephx2, Eid1, Hsbp1, Cpt1a, 9530068E07Rik, Dph5, Slc7a4, Trim7,
Fbxo33, Mdp1, Coa7, Amhr2, Dusp7, Ccdc80, Timp3, Celf1, Gm867, Nhsl1, Ube2b, Appbp2, Cast, Lztr1, Asb12, Vgll4, Kif5b, Cbl, Rab9, Pkdcc, Ifnz, Lpin3, Zfp207, Higd1b, Stk10,
Atp6ap1, Commd7, Ddrgk1, Zbed3, Tent2, Pten, Uqcrc2, Las1l, Pik3r1, Cckbr, Uty, Hoxb4, B3gnt4, Ina, Ehd2, Bltp2, BC002230, Mrps18b, Ogdh, P3h4, Nt5c3, Pdap1, Ldah, Trp63, Gusb,
Hspa4l, Ubald2, S100a6, Paip2b, Dicer1, Txndc17, Sox11, B3GNT1, Diablo, Map1lc3b, Keap1, Cdv3, Cwc15, Nup107, Lrig1, Tln1, Zfp24, Sash3, Paxip1, Gm10374, Mettl28, Slc10a3, Eeig1, Myh7, Cramp1,
Atp1a2, Kctd2, Prdx6, Cldn3, Efhd2, Aaas, Anapc5, Serbp1, Macf1, Il15ra, Mvb12b, Panx1, Atrx, Art3, Tsc2, Entr1, Ap2a2, Fbxo42, Gpr65, Rpl5, Pitrm1, Bsg, Pcmtd1, Tmem205, Map3k7,
Nup58, Asns, Tor3a, Mdh2, Tceal1, Pcx, Gypc, Pja2, Ciao3, Eif3b, Tom1l1, Trmt5, Epas1, Hlf, Klk8, Casr, Purb, H2ac19, Pf4, Ceacam2, Eml5, Suclg2, Hoxd13, Uqcr10, Csnk1a1, Cdca5,
Impa1, Sdhc, Pacsin1, Wdfy2, Naaa, Acad11, Hddc2, 2210016L21Rik, Trib2, Sphk1, Snx4, C920021L13Rik, Dcaf11, Irs1, Prrc1, Nup153, Pakap, Ppp1r15a, Sec24b, Cyb5r3, Fkbpl, Hsp90b1, Icam4, Hibadh, Tsc22d3,
Dennd1a, Hpn, Nfkbia, Hnf1b, Arpc3, Tnnt2, Slc35b1, Zfp64, Crnkl1, Cib1, Gphr, Hoxd8, Mpc1, Gab1, Tcea3, Foxred1, Slc25a4, Grb10, Xbp1, Apln, Rgl2, D15Ertd30e, Ccdc107, Synrg, Acadl,
Enpp2, Timm23, Kifap3, Mthfd2, Tal1, Rack1, Cltc, Trim3, Mtfp1, Mbd2, Phykpl, Ccr2, Rhbdd1, Adig, Sptan1, Rae1, Cd320, Rnf38, Duoxa1, Syngr1, Map1s, Pon3, Vegfa, Ramp2, Iffo1,
Mmab, Atr, Ddx59, Ptp4a3, Mmut, Mapk1, Marchf6, Rfc5, Slc23a1, Rab33b, Dnajc13, Rbbp6, Agl, Ccnq, Blvra, Asf1b, Pycard, Tns1, Asl, Camk2d, Krcc1, Stau2, Senp3, Inafm2, Map3k1, Lgals3, Gm44504,
Prkag1, Cd44, Wrnip1, Ccdc92, Trib1, Oip5os1, Acss2, Eps15l1, Ehmt2, Cachd1, Slc4a3, Kcnj6, Nsmce4a, Sh3d19, Gja1, Flt1, E2f6, Mrpl42, Ccdc102a, Cep20, Tbcb, Ppp1cc, Wdr46, Dnajb6, Selenbp1,
Ednrb, Smad3, Ywhah, Minpp1, Heyl, 4932703K07Rik, Fmc1, Dek, Sergef, Nfs1, B3gnt2, Eif4enif1, Smtn, Sars2, Atp9a, Cers4, Magohb, Bcl2l1, Ofd1, Abcc8, Hcfc1, Dguok, Yeats4, Memo1, Tnnt3,
Fzd9, AW112010, Dnajc4, Gnao1, C1rb, Spp1, Sgpp1, Prcp, Tmem160, Celf2, Dynlt3, Mgat4b, Kif16b, Fkbp1a, Clybl, Gstm1, Pbx3, Tmbim6, Nenf, Pdia6, Mettl17, Slc41a1, Fgf1, Ubxn2a, Edc4, Frmd4b,
Xpo4, Ninj1, Cmtm7, Bag1, Zfp426, Nup155, Slc25a20, H2az1, Aamdc, Rab3ip, Ier3ip1, Srpk1, Diras1, Crebrf, Septin11, Sh3yl1, Rpl3, Cct2, Smim30, Serp1, Scamp1, Fli1, Plscr1, Faap20, Cct3,
Hgsnat, Dnaja4, Enpp5, Cdk11b, Stip1, Mrpl1, Mapkapk2, Iqgap1, Inppl1, Syne2, Camk1d, Pkp2, Nfkb2, Yaf2, Tjp1, 2810002D19Rik, Rras2, Sox3, Ndufv1, Aimp2, Mprip, Rpl15, Atf7ip, Tpst2, Snd1,
Rnf166, AW549877, Dnaja3, Myl10, Arfgap3, Tcap, Vegfd, Bnip1, Kdm3b, Hoxc9, Fbxo3, Mix23, Atp1b4, Wdr48, Rnf6, Slc7a5, Hacd1, Slc41a3, Gpn1, Cbr4, Nsmce3, Cdr2, Polrmt, Mtg2, Actr2,
Srp19, Papolg, Atp5me, Krabd3, Gca, Tnni1, Kcnj9, 6030458C11Rik, Npr2, GM20184, Sdhb, Galt, Ggta1, Gatc, Nasp, Snf8, Sox9, Haus3, Cbx3, Myo5b, Chpf2, Hmgb3, Smdt1, Arl5a, Creg1, Inca1,
Ulk2, Rian, Ryr1, Atg4d, Brcc3, Mrps28, Mrps35, Drg1, Tm2d3, Slc25a22, Zmym1, Sun2, Psme1, Sec61a1, Stk31, Dgkz, Tm9sf3, Ilf3, Nr1h3, Sgca, Cwc22, Dlx1, Btbd17, Dctn2, Fam114a2, Serinc3,
Zswim7, Zfyve26, Mplkip, Vps29, Ankrd6, Cr2, Calm4, 4833439L19Rik, Rps18-ps6, Dbndd2, Fbxo32, Selenom, Cep15, Aifm1, Gabbr1, Dnaja1, Sumf1, Sel1l, Slc46a1, Elovl1, Thoc2l, Tbx6, Lgals4, Npr3, Nmi, Myo1e, Myo1c,
Map2k6, Dennd11, Cmc2, Rpl37rt, Psma6, Zbtb37, Psma2, Nudt14, Lmbrd1, Ndufa6, Timm8b, Sema7a, Lsm14b, Abcb1a, Mrpl16, Dis3, Yipf5, Tapbpl, Atp1b1, Susd6, Cdipt, Wbp11, Scara3, Ubxn1, Sft2d2,
Dnajc5, Fez2, Tpm3, Capns1, Gprc5c, Mrpl37, Pgcka1, Fam131a, 2410002F23Rik, Frmd6, D18ERTD232E, Chst14, 4833441D16Rik, Dgke, Cntd1, Golga4, Aig1, Eea1, Dgat2, Ca3, Pnpt1, Mbtps1, Ptpn5, Sfrp1, Cmtr2,
Arl2bp, Adam15, Apmap, Crkl, Zfp644, Synpo, Slc4a1ap, Rfc4, Ndufs1, Slc38a4, Wbp2, Taf10, Syce2, Samd4, Atxn7l3, Timp4, Egfl8, Rpl31-ps17, Prcc, Camk2g, Lap3, Aqp7, Pawr, Cog8, Emcn,
Mlycd, Mad1l1, Smim10l1, Fbxw11, Slc25a26, Ddx46, Mycbp2, Rbpj, Taok3, Pdcd1, Kdg4, Hba-a1, Ptprk, P2ry12, Rpl13, Ddo, Ndel1, Herc1, Fastk, Sorl1, Mgll, Slc22a4, Ndufb10, Anxa4, Tars2,
Psmb3, Pard6a, Pcbd1, Msra, Rtkn, Copz1, Hells, Dmkn, Eif2s1, Gatb, Prkdc, Pkd1, Ndufs4, Nmnat3, Thap12, Tmem94, Rabep1, Pheta2, Lrp4, Sdhd, Alppl2, P2rx5, Cryl1, Gsta4, Mospd1,
Kdm6a, Lims2, Abl1, Tmem147, Pals1, Gm13889, Trim24, Phyh, Nfkbil1, Aco2, Zfp422, Tmx2, Pold4, Ucp2, Gatad2a, Klhl26, Tcf25, Slc22a3, Preb, Jam2, Tmed2, Atad3a, Mical2, Kars1, Spg11,
P4ha2, Gm3960, Kansl2, Bola2, Eef1akmt1, Atf6, Ndufa13, Gpm6b, Pgs1, Rmdn1, Hspa9, Rpl14, Gorasp1, Gtf2h1, Lamtor1, Tpi1, Map4k4, Sacm1l, Mrpl44, Prdx2, Rassf2, Magix, Ccng1, Dmrtb1, Srgap3,
Acaa2, Zwint, Ralgapa1, Pds5a, Gnai1, Mtmr3, Mboat1, Mrm2, Tdrd7, Gm9983, Grk2, Larp4b, Zhx1, Itgb1bp2, Phyhd1, Hspa8, Cd1d1, Ap5s1, Cyb5r1, Snord22, Smim7, Clip4, Cd24a, Cdk18, Ighg,
Hira, Grpel1, Gm9222, Dach2, Mrpl21, Rab11a, Isca2, Lrrfip2, Nfya, Trim16, Use1, Thrap3, Rnf214, Slc25a17, Ddx27, Tm2d2, Sra1, Taldo1, Spcs1, Srgap2, Mrps25, Mx1, Gpatch8, Gnl3, Atxn7l3b,
Nsa2, Ctsk, Fh1, Qrsl1, Cog4, Zfp612, Psmc3ip, Gins1, Emc10, Gm5805, Tceal9, Fhip1b, Gm5526, GM20176, Pear1, Sdhaf1, Ppp2r2a, Casp4, Ercc6l2, Vtn, Cd302, Irak1bp1, Zfp593, Cacna2d2, Prss23,
Pcsk6, Bfar, Mafb, Dpysl3, Tspan4, Hdhd5, Ilk, Tdrd3, Arhgdia, Strada, Parp8, Epdr1, Cox7a1, Dmpk, Eif4g3, Ttc3, Mfap3, Atoh7, Rnf128, Homer1, Crxos, Tnfrsf12a, Trp53bp1, Slf2, Polr3h,
Toe1, Kif2a, Slc1a2, Tfb1m, Gpatch1, Pin1, Suox, Tmsb10, Tceal3, Oxct1, Clmb, Rps21, Tmem135, Ywhaz, Map1lc3a, Clpb, Rsrp1, Dmac2, D7Wsu130e, Gm17546, Hnrnpd, Cdh5, Dsc2, C1ra, Tmem11,
Rpl3l, Pcbp3, Lgalsl, Prdm5, Pde1c, Col5a2, Map2k4, Pla2g7, Pnck, Psap, Nr4a1, Gpt2, Hmbs, Msrb2, Asrgl1, Cyp51, Mrpl50, Cmya5, Frat2, Poldip3, Adgrd1, Tubb6, Gtf2b, Scaf8, Clcnkb,
Ank1, Ceacam1, Tmed3, Fnta, Tor1b, Acot7, Ndn, Mrps9, Ccnd1, Cndp2, Zfp212, Ddhd2, Zfand1, Notch4, Rprd1b, Diaph1, Otulin, Spred1, Il17d, Nagk, Rgs10, Cibar1, Cul3, Grb14, Pxmp4,
Rangrf, Fabp3, Stbd1, Etl4, 1600012H06Rik, Uhmk1, Hhatl, Tmem143, Gatd3a, Atp5f1b, Qtrt2, Senp6, Hexa, Acat1, Rad51d, Mrpl52, Wdr55, Ramac, Dnajb2, Dnajc3, Rrp7a, Ttc13, Tbc1d23, Ccdc85a, Dera,
Ptpn1, Il10ra, Sar1b, Vps26a, Ibtk, Zpr1, Smarcd2, Smap1, Pbdc1, Dcxr, Fdx1, Usp9x, Epm2aip1, Ift81, Snap47, Zfp292, Larp7-ps, Dpp8, Hprt1, Fn1, Axin1, Dcaf8, Tcof1, 2610201A13Rik, A230006K03Rik,
Loxl1, Arglu1, Fuom, Ubr3, Zup1, Atpaf2, Dcaf4, Ints6l, Dmrt2, Med16, Colgalt1, Zfp740, Lmf1, Plin5, Mgst3, Wdfy1, Igdcc4, Rpp25l, Rpl29, Eif3d, Ackr4, Tmem250, Ubqln1, Sgcd, Ube2j2,
B230354K17Rik, Ube2o, Timm44, Rnpc3, Nsf, Eps15, Mettl21a, Ces1d, Pitpnc1, Pacsin3, Mlf1, Cnn2, A630072M18Rik, Golt1b, Hspa1b, Synj2, BC005624, Tmem183a, Uqcrh, Echdc2, Pcmt1, Ddi2, Borcs5, Fbxl12, Pak2,
Mtpn, Ccn2, Arhgap5, Pld4, Slain2, Ptpn2, Blcap, Arl6ip5, Rab6b, H3c1, Gm20014, Slbp, Nox4, Lbh, Sack1h, Pus7, Hsd17b4, Tcf15, Bean1, Acot12, Inha, Gyg1, Zbtb14, Arap3, Taf4,
Myo1b, Trip13, Usp20, Orc2, Vps52, Adcy6, Hnrnpab, Gsk3b, Penk, Dda1, Ccl9, BC089597, Mrps5, Glce, Hadhb, Des, Aqp4, Map3k3, Uchl5, Pik3c2a, Drc8, Mcm4, Tmem53, Mmadhc, Ssna1,
St3gal5, Rps24, 2310022A10Rik, Aacs, Sh2b1, Gabpa, Mrrf, Tyrobp, Slc25a3, Nat2, Rnf141, Rasl2-9, Il13ra1, Edn1, Akt2, Timp2, Rap2c, Emc8, Eif4ebp2, Bet1l, Pik3ca, Rnf14, Lancl2, Slc25a44, Scn10a,
Phc2, Vamp7, Lztfl1, Mmp14, H2-Eb1, Ints6, Angptl2, Rcan3, Eef1d, Ssbp1, Ndfip2, Egr2, Ugp2, Lyrm2, Myo9a, Tspan7, Btbd1, Tmem129, Cfh, Pde6d, Kif1b, Prss41, Rbbp8, Rnaset2b, Cttn,
Fyco1, Rufy3, Dlgap4, Bsdc1, H3f3b, Rev3l, Impdh2, Rn18s, Nfic, Stab1, Sdccag8, Zc3h15, Zc3hc1, Yy1, Arhgap35, Aif1l, Raf1, Rpap1, Hfe, Mafg, Depdc7, Ppp2r3c, Ppfibp2, Gstz1, Hibch, Prpf40a,
Ehd4, Entrep3, LOC100503055, Dpyd, Gm4802, Ndufb1, D530037H12Rik, Cip2a, Lrwd1, Mrps2, Ecm1, Apool, Trdn, Apbb3, Entpd4, Hs6st2, Fuca2, Timm50, Fcgr2b, Vamp3, Dut, Camta2, Rpl41, Tinagl1, Suclg1,
Mrps24, Slc19a1, Ywhab, Setdb1, Cct4, Sh3glb1, Clns1a, Cmtm8, Atm, Rreb1, Cyc1, Zfp955a, Ccser2, Sephs2, Rbm5, Plekhh3, Cat, Snrpc, Aldh2, Nudt5, Slc25a33, Rad9b, Rabl3, Tars1, Mtm1,
Fyb1, Fam13c, Laptm5, Mmp9, LOC544903, Ift22, Cadps, H2aj, Glg1, Astn2, Copb1, Slc25a46, Pcyt2, BC016423, Gpd1, Npepl1, Timp1, Mpi, Pla2g4a, Fxyd6, Tmod4, Idnk, Kcns1, 2310011J03Rik, Crot,
Zfp787, Eif2b2, Cinp, Nipa2, Mrpl14, Fech, Herc4, Scn4a, Riok1, Phkg1, Nus1, Pitx2, Rtn4, Lpar1, Rps13, Mad2l2, LOC630855, Neurl4, Tmem268, Itgb5, Papss2, Gm6682, Rom1, Anks1, Zfp445,
Casp3, Nt5c, Serpina1b, Rars1, Gngt1, Psip1, Rhot2, Krtap5-1, Ip6k1, Hmgn3, Polr1d, Vps35l, Gstm2, C2cd2l, D2Wsu85e, Col4a1, Pabir1, Hdgf, U2surp, Rpl23, Hoxc5, Hacd2, Enpp3, Spata13, Ppp1r14b,
Fkbp10, S100a16, Ap4s1, Cdc50a, Hadh, Dscaml1, Sypl2, Runx1, Tpp2, Prpf31, Tspan8, Ecsit, Ube4b, Grn, Cyp1a1, Cfp, Rangap1, 2310010J17Rik, Ints5, Macir, Sln, Pgap4, Dennd2b, Supv3l1, Tfrc,
Carns1, Gnl2, Mtf2, Traf3ip2, Fbxo21, Hps3, Ca8, Ubtf, Rnf126, Pomt1, Akap1, Mrpl40, Tnks2, Rpl31-ps12, B230398E01Rik, Hint1, Pxn, Ankra2, Tcim, Sae1, Pepd, Naca, Capn3, Gucd1, Cog1,
Zgpat, Ntm, Hace1, Mettl22, Tmem203, Echs1, AV039307, Mef2a, Ube2d3, Zfp110, Prickle3, Eif4e2, Slc29a1, D930017F01, Tomm40l, LOC100504949, Retsat, Alas2, Hmgb2, Ranbp2, Surf1, Mrpl38, Ptpn21, Igf2os, Mrps23,
Tomm34, Rpap2, Skp2, Tefm, Pcbp1, Fhl4, Eif2d, Habp4, Tjap1, Bysl, Ftsj3, Rps10, Chchd7, Ryk, Kdm4c, Cd53, Polr3a, Prps1, Zbtb20, Crtac1, Wipi2, Ccnt2, Ufc1, Nkain1, Galk2,
Rgs19, Ctps1, Ino80c, Nelfa, Baz2b, Capn7, Atl2, Myf6, Bckdk, Gprasp1, Zfand2b, BC002059, Chmp2a, Mlec, 6430548M08Rik, Adamts5, Adamts1, Spag7, Ushbp1, Dnajc30, Gfm2, Gm6644, Hip1, Smr2, Chrna2, Nrep,
Wdr82, Lynx1, Zfp105, Phb2, Tspo, Kank3, Nme1, Lnx1, Asah1, Arfgap2, Prpf4b, Spmip5, Ift70b, Maml1, Prmt2, Aqr, Cacnb1, Mcee, Iars1, Bpifb1, Tmem126a, Oxld1, Khdrbs3, Flnb, Asb18,
Wsb2, Paip2, Gm5831, Trmt1, Cort, Rpl34, Slco5a1, Dennd4c, Slc26a1, Slc22a5, Alpk2, Hbegf, Nbn, Armc5, Mtap, Idh3b, Cryba4, Ciz1, Sac3d1, Pbx2, Hic1, Cd55, Fgf8, Ssbp4, G3bp2,
Pyy, Parm1, Ldb1, Amd1, Smndc1, Ebf3, Suds3, Eif5, Adsl, Clec3b, Lsm1, Sav1, 6720475J19Rik, Rpl9, Sdhaf2, Rnf115, Cox5a, Banf1, Phf10, Rilpl1, Ethe1, Zbtb46, Dnajc2, Tst, Ckap5,
Fundc1, Thyn1, Nmnat1, Pop4, Agtrap, Hnrnpa1, Pycr2, Comp, Myh14, Myo5a, Rpn1, Zmat3, Stx17, Avpi1, Spin1, Nppb, Serf1, Ptprb, Pbrm1, Rexo4, Rock2, Colec12, Mdh1, Syncrip, Lrg1,
Atp6v1d, Etf1, Erf, Ogt, Adgre1, Nr3c1, Cd52, Dock7, Dtnbp1, Ncaph2, Rpe65, Grwd1, Mat2a, Ddx4, Swi5, Dusp10, Pparg, Akr1a1, Kif21a, Tmem131, Aplp2, D030056L22Rik, Pcp4l1, Plac8, Rapsn, Blmh,
Zfp106, Ift25, Gda, Acvr1, Rora, Miga2, Bc1, Stxbp2, Metap1d, Hint3, Gart, Dnajc7, Kcnn1, Gpc3, Arf2, Gnpnat1, Rhob, Tmem192, Nt5c2, Pcf11, Rhebl1, Nhsl3, Zfp622, Ggt5, Uqcrc1,
Lrrc20, Gm9959, Atp5mc2, Doc2g, Isg20, Pi4k2a, Atp1b3, Prps1l3, Cct6a, Aida, Dolk, Ung, Kcnk2, E4f1, Nup188, Zcchc3, Bcam, Mfap1a, Efnb1, Rpl34-ps1, Tex264, Acvr1b, Apbb2, Esm1, Ctsh,
Cdc123, Spryd7, Mrc1, Ptgfr, Nedd8, Tecpr1, Wasl, Atg2a, Herpud2, Clasrp, Cst6, Rrp1b, Ctdp1, Gimap4, Lbx1, Crat, Fcgr3, Cdh2, Atp6v0c, Acvrl1, Sync, Lhpp, Zfp148, Hdac11, She,
Slc11a1, Zfp26, Gdpd3, Ctsl, Ccdc136, Trpc4ap, Kyat3, Smc4, Stat5a, Gm2a, Actr6, Tpr, Arih1, Tmem222, Metap1, Smagp, Lypd8l, Rgs5, Ccdc88a, Tmem134, Snhg1, Oxa1l, B3galnt2, Tex101, Fbl,
Hmgcl, Brca1, Cdip1, Tmod3, Gid4, Itm2a, Vps36, Tmem243, Fbxo31, Qpctl, Fam91a1, Aard, Esrrb, Afg3l1, Cavin2, Gtf3a, Wnt3, Gpalpp1, Psmd8, Txnl4a, Ncbp2as2, Cdh13, Got1, Wnt2, Ppm1a,
Snrnp25, Nell2, Rbm17, Papolb, Angptl8, Sf3a2, Pnpla2, Capza2, Acads, Slc35h1, Zfr, Tmem9b, Bcl2l11, Prmt5, Rabgef1, Enah, Abhd14b, Crlf2, Cltb, Parp3, Yap1, Ash1l, Atp6ap2, Gm6402, Tpgs2,
Bltp3b, Atp5f1c, Rell1, Stat5b, Phospho2, Rnf41, Sco2, Pkp4, Ctnnal1, Chd8, 2510009E07Rik, Anapc16, Hmox2, Mtx1, Rps6ka2, Stard10, Pfkfb1, Sez6l2, Csnk1g1, Clcn4, Slc28a2, Tacc3, Gm17669, Impa2, Stmp1,
Klf5, Zfp568, Gm5475, Cdkn1a, Dusp11, Atp1b2, Ube2l3, Ide, Mapre2, Sh3bp2, Rnaseh2c, Ippk, Rmc1, Gcnt2, Matn2, Trim28, Tmem168, Lmod1, Ralb, Ostc, Tbl1xr1, Opa3, Pih1d1, Thra, Clec4a2,
Rps6ka4, Ak4, Gabpb1, Tubb2b, Chchd3, Eif4a3, Armc6, Gstm7, Obsl1, Iftap, Apoe, Dhrs11, Pomt2, Ly6c1, Cog6, Cenpc1, Selenow, Tnni2, Myh8, Orm1, Ccnd2, Lamp2, Plbd1, Glyr1, Snx10,
Rock1, Pramel6, Wasf2, Sox7, Rasal2, Idh3a, Slirp, Taf13, Ndufc1, Ppp2r5c, Cox8a, Dapk1, Srsf7, Ddx60, Fancl, Etfrf1, Pim3, Clta, Mob4, Gabarap, Mcam, Stx5a, Ifnar2, Ncstn, Itgb6,
Dexi, Hspe1, Rpl7a, Fdft1, Rps23, Ndufb8, Ciapin1, 4833432E10Rik, Ehhadh, Stk38, Zglp1, Tzmp1, Etv5, Ric8a, Cd99l2, Itpkb, Lman1l, Scand1, Nova1, Commd2, Immp1l, Nbeal2, Sbno1, Gm2769, Nisch,
Faf1, Rabepk, Zfp871, Ndufb4c, Azin1, Tomm40, Hamp2, Thbs3, Sox13, H2-DMa, Acadvl, Glo1, Chrng, Slamf8, Ca2, Adgrl1, Il1r2, Cacybp, Trip4, Fyttd1, Cdh16, Nckap1, Cpne2, Ddhd1, Nedd4,
Tdg, Rab40c, Gars1, Chrnb1, Jade1, Fam149b, Chmp5, Eif5a, Zfp931, Prmt7, Npnt, Zfp28, Akap8, Ift122, Cbfa2t2, Pxmp2, Camk1g, Zswim1, Cdk5r1, Cd2bp2, AA408954, Tmbim4, Tiprl, Abi1, Prmt2ip,
Pacs2, Nsun4, Acp6, Six1, Coq4, Herpud1, Plek, Rlim, Elp3, Fam43a, Pdha1, Sir2l1, Pgam1

Gene list: yy1 22711985 skeletal muscle lof mouse gpl8321 gse39009
Study: GSE39009
